Organism: Homo sapiens
Source: Harmonizome dataset CM4AI KOLF21J CRISPRi Gene Perturbation Atlas
Set type: gene perturbation
Association: gene-gene perturbation associations by differential expression of gene A following perturbation of gene B
Measurement: gene expression by RNA-seq

Increased expression (155):
PDHB OPCML PDE4D AK5 KIN SLC20A1 TMTC4 H2BC11 CD58 COX11 SRRD TUBGCP5 GALNT1 PHF5A ARL6IP6 RBM10 OGT CACNG5 TUBD1 KIF11 RITA1 FAM184B NABP2 ZNF346 RASSF7
MAPK10 ZNF512B ANKRD18A SELENOV ELAPOR2 ATPSCKMT ST6GALNAC5 SLC9A7 TMEM47 FH ALDH9A1 POP5 RBMS2 GINS1 PSMC3IP SLC25A19 NDUFS6 MTNAP1 ADCY9 DSC2 KRTCAP3 FBXL19 CAMK2D RAB6B MRPS18C
ACTN3 GPHRA SSBP4 CDH20 CHST11 NACC2 ANKLE2 ASS1 DYNLT1 TMEM59 DTWD1 TIMM9 SH3KBP1 IQSEC1 RAB11FIP4 SIN3A PIMREG H2AC6 NDUFB5 CRACD GRK3 RRP1B DDAH1 GUCD1 FDPS
ETF1 HIF3A TRAF3 LITAF MCEE QKI ADAMTS19 FBXO16 ARL4C EHD4 OCLN TMEM9 BRD1 WDR12 SMAP1 DDX25 DNAJC2 CCDC34 COG5 NUP107 RPN2 PTPRA CD320 CLMN MMAB
USP15 ACOT11 PACC1 XKR5 USP4 GASK1A MRTFA ATP2B4 CD276 RBSN NOP2 ZNF362 NAV2 CALCOCO1 ANKZF1 INSC RTN4IP1 ALG9 UBALD1 FAM81A ARID3B E4F1 BNIPL SCCPDH TRUB1
CHN2 CIZ1 GALNT8 THAP6 CAMSAP1 NT5C2 TXN RPL37 FNDC3B ZDHHC20 POLR1C PACS1 ARFGEF2 DNAAF10 ADSL RPN1 FBXL12 HACD1 PCNX1 CDC42BPB GNG10 ABI1 PCNA PHLDB2 MCM2
REEP5 TUBA1A TANC2 ADPRS EBNA1BP2

Decreased expression (190):
SENP6, MAGI2, CCDC150, KDM3B, ATG10, CHD7, WASF2, RDH11, MIPOL1, PRKRIP1, PTAR1, TAF1D, SAP130, ZC3H18, ZNF518A, DCAF7, DESI2, BUB1B, QPRT, AFG2A, USP7, PHACTR1, KCNG3, HDGFL2, MIDN,
ARPC5L, MECP2, HMGB2, NOL11, CCM2, NAA25, KHDRBS2, KIF23, MAP2K4, GNPNAT1, NOC2L, CDK5RAP2, SNTB2, MSN, WEE1, CNOT7, GNA13, SPTSSA, ANKRD50, ROCK2, SLC25A37, STIP1, ENTREP1, RAB5A, WWP1,
P4HB, COL25A1, PAN3, ST13, FGF13, DICER1, POLR3A, NGRN, CBFA2T2, FAM13B, KAT6A, MTMR12, CMTM7, PDPN, RHOT1, CUL5, SMG6, CDK12, WRNIP1, ANP32A, MCM6, ATG5, FGFBP3, AURKA, KIAA0232,
CEP83, ESD, FADS2, EFNA5, ESRP1, TRPC1, SMC5, ZFP36L1, LDB2, TNFRSF21, NUBPL, RAD17, BABAM2, ATR, AKT2, SEC23B, ZC3HAV1, GNL2, ICE1, NFU1, PSMD13, RAPGEF6, NHERF1, RND2, PMM2,
WNK3, ERGIC2, CACNB2, SYT16, CD63, UQCR10, BRD9, CPAP, MICU2, MARVELD1, DDHD1, HACE1, DSP, MRPS23, ITFG2, GLS, MORC2, ORC3, PPM1K, TSHZ2, RAB18, GOLIM4, AP3D1, ERC1, PSMD14,
PSME3IP1, DGKZ, ATP5MF, MYLK, EPC2, PHF12, ZWILCH, BCL9, LSM2, SF3B1, MGMT, GJA1, PPP2CA, RANBP1, DDX46, PPA1, PHGDH, SRSF1, GLI3, SUGT1, COX6B1, NSD1, CSTB, AIFM1, IMPA2,
AP2B1, UQCC1, CDC27, ZNF66, GLMN, DDX50, HERC2, RBBP7, HNRNPU, ZC4H2, AHCYL1, SNRPB, FOXO1, DDX21, TP53BP1, SLC35G2, FILIP1L, NOM1, SLC35F2, SMC2, ABRAXAS2, WIZ, ADRM1, RAB3GAP1, DMAC1,
OSBP, CPNE3, FAM177A1, KLHL5, ARL5B, CCNL1, CYP20A1, KLF10, SACK1D, SETD4, TMEM260, PRKCI, IGF2R, ARHGAP35, COX17

Gene set: SNRPF
small nuclear ribonucleoprotein polypeptide F.  (NCBI Entrez Gene Database, 6636)
